CPC014 HCC515 6H-ei-195-10.0
Homo sapiens, Enrichr library LINCS L1000 Chem Pert

Set type: genes differentially expressed after treatment with a drug or compound
Resource: https://clue.io/

Up-regulated or higher (32):
KCTD5, ANXA11, CCNC, ATP2B4, LOC100508797, ATP2B2, NR0B2, ITCH, ELAVL4, CLCNKB, IL16, ADRA1A, PPID, C14orf93, ATP8B2, EXT1, ZBTB35, PYY, C6orf62, DIPK2B, ECEL1, CAT, APBA1, NCK2, NET1,
EPS15, OR10J1, CCL18, ARIH1, CDK10, DAP, HLTF

Down-regulated or lower (47):
ABCC8, ABR, ADCY9, ADD3, ADM, AKR1C1, AKT3, ALDOB, ANK2, ARAP2, ARHGAP33, BAHCC1, CASP10, CASP6, CCDC85B, CD7, CD82, CDC45, CLDN7, CLEC7A, CTNNA1, CTRB2, DHX8, DOCK6, DSP,
EHD1, EIF5A, ELK4, GATA1, GNAT1, HBB, IL1B, IPO9, KDELR2, LHX1, MEAK7, MISP, PIGH, RPAP1, WASHC3, ZNF783, ZNF787, ZNF79, ZNHIT2, ZNHIT3, ZNHIT6, ZSCAN16
